Organism: Homo sapiens
Source: Harmonizome dataset Tahoe Therapeutics Tahoe 100M Perturbation Atlas
Set type: drug perturbation
Association: gene-drug perturbation associations by differential expression of gene following drug perturbation
Measurement: gene expression by RNA-seq

Increased expression (100):
CXCL8, INHBA, AKAP12, ERRFI1, FAM13A, ETS1, STC1, ZNF395, TMED9, PLOD2, HSPA5, MDM2, SLC2A3, ADARB1, NPM1, TPM3, GOLGA4, ZNF841, CTSB, MSN, SPTBN1, BOD1L1, FHIP1A, ZNF160, MYH9,
SRP54, MXI1, CEMIP, CAVIN1, KDM3A, MKI67, DYNC1H1, PMM2, HELZ, TMEM263, SERPINH1, NFE2L1, GOLGB1, GPR107, GIGYF2, NGLY1, MAP2K1, UBR2, CENPF, TNIP1, PJA2, BIRC2, HDGF, TPR, SERF2,
PPP3CA, TTC3, BCLAF1, WDR36, NDRG1, TM4SF1, SFXN1, MINDY2, FAM219A, SAMD4A, CCDC47, PGRMC2, CALCOCO2, TMF1, SUCO, MYOF, TIAL1, ELP2, HDLBP, BAZ2A, CNOT2, GOLGA2, ABCA1, PGK1, PPP1R15A,
MKRN1, EFCAB14, NAV2, RAD23B, EIF4B, HILPDA, TAPBP, NBEAL1, ASH1L, ARRDC3, SDC4, SF3B2, RNMT, RAB8B, ESYT2, RIOK3, SPTY2D1, BNIP3L, ESCO1, SRP9, BNIP3, SFTPA2, EIF4A2, CYLD, CLTC

Decreased expression (100):
NALF1, GAPDH, IGFBP3, HSP90AA1, FTL, PDE4D, FNDC3B, SEMA3A, GRB10, SLC7A11, HSP90B1, COL6A3, ASPH, CD44, PHLDA1, FN1, ZSWIM6, GLIS3, TGFBI, VCL, KYNU, PKM, RTN4, HDAC9, EXT1,
IMMP2L, AGAP1, OSMR, TENM3, NLGN1, ZBTB20, GNB1, PHF14, ACTN4, NAV1, KPNA4, ATXN1, ZC3HAV1, WWTR1, EGR1, SDK1, USP34, AUTS2, GBE1, FBXO11, PDLIM5, RPLP1, IGF2BP3, BPTF, LPP,
IGFBP5, PTPRD, ARIH1, FBXL17, RUNX1, BBS9, LYPD6B, ANKRD11, TEAD1, STK17A, SIPA1L1, DTNA, ACTN1, BRIP1, RPL28, ITGA2, HYCC1, SMYD3, SPAG9, DST, SYT1, SEMA5A, ITGA3, PTK2, ARHGAP24,
TRIO, IQCJ-SCHIP1, MBD5, NAALADL2, AHR, SBF2, FBXL7, SLC2A1, CDK14, DGKI, NFE2L2, PRH1, EEF2, ZFYVE28, PTPRG, PRELID2, KCNMA1, TSC22D2, SMURF2, HLA-B, ENO2, NF1, TNS3, BMPR2, MYO10

Gene set: Ixazomib citrate_H4
Ixazomib citrate perturbation in H4 cell line (Tahoe Therapeutics)
